cytisine-1766
Homo sapiens, Harmonizome dataset CMAP Signatures of Differentially Expressed Genes for Small Molecules

Set type: small molecule perturbation
Association: gene-small molecule associations by differential expression of gene following small molecule perturbation
Measurement: gene expression by microarray

Increased expression (99):
- EIF5B (eukaryotic translation initiation factor 5B)
- ASPH (aspartate beta-hydroxylase)
- BCAN (brevican)
- INTS5 (integrator complex subunit 5)
- RRBP1 (ribosome binding protein 1)
- CREM (cAMP responsive element modulator)
- CALR (calreticulin)
- RITA1 (RBPJ interacting and tubulin associated 1)
- NUDT4 (nudix hydrolase 4)
- SNAPC2 (small nuclear RNA activating complex polypeptide 2)
- SPG7 (SPG7 matrix AAA peptidase subunit, paraplegin)
- ATAT1 (alpha tubulin acetyltransferase 1)
- NCOA3 (nuclear receptor coactivator 3)
- ACAN (aggrecan)
- TRIM14 (tripartite motif containing 14)
- SIRT5 (sirtuin 5)
- PICALM (phosphatidylinositol binding clathrin assembly protein)
- HIRA (histone cell cycle regulator)
- PRR4 (proline rich 4)
- EXOG (exo/endonuclease G)
- CAMKK2 (calcium/calmodulin dependent protein kinase kinase 2)
- PPP6R2 (protein phosphatase 6 regulatory subunit 2)
- MEF2A (myocyte enhancer factor 2A)
- ARPC4 (actin related protein 2/3 complex subunit 4)
- TGM5 (transglutaminase 5)
- SUGP1 (SURP and G-patch domain containing 1)
- NDRG2 (NDRG family member 2)
- ERO1A (endoplasmic reticulum oxidoreductase 1 alpha)
- POU2F1 (POU class 2 homeobox 1)
- NOL6 (nucleolar protein 6)
- NELL2 (neural EGFL like 2)
- MED7 (mediator complex subunit 7)
- ARHGAP1 (Rho GTPase activating protein 1)
- DUS2 (dihydrouridine synthase 2)
- ATF6B (activating transcription factor 6 beta)
- AP1S1 (adaptor related protein complex 1 subunit sigma 1)
- NXF2 (nuclear RNA export factor 2)
- EIF4EBP2 (eukaryotic translation initiation factor 4E binding protein 2)
- SMAD6 (SMAD family member 6)
- VAMP2 (vesicle associated membrane protein 2)
- TRMO (tRNA methyltransferase O)
- MED9 (mediator complex subunit 9)
- SPRY4 (sprouty RTK signaling antagonist 4)
- SIGLEC7 (sialic acid binding Ig like lectin 7)
- KLF13 (KLF transcription factor 13)
- MYL10 (myosin light chain 10)
- TMED7 (transmembrane p24 trafficking protein 7)
- NPM3 (nucleophosmin/nucleoplasmin 3)
- GNS (glucosamine (N-acetyl)-6-sulfatase)
- TMEM186 (transmembrane protein 186)
- DGCR8 (DGCR8 microprocessor complex subunit)
- CDK10 (cyclin dependent kinase 10)
- RANBP3 (RAN binding protein 3)
- WSB1 (WD repeat and SOCS box containing 1)
- PKNOX1 (PBX/knotted 1 homeobox 1)
- SAG (S-antigen visual arrestin)
- ENAH (ENAH actin regulator)
- IFITM3 (interferon induced transmembrane protein 3)
- NSD3 (nuclear receptor binding SET domain protein 3)
- SAPCD1 (suppressor APC domain containing 1)
- FSCN1 (fascin actin-bundling protein 1)
- DEAF1 (DEAF1 transcription factor)
- SMIM8 (small integral membrane protein 8)
- CIITA (class II major histocompatibility complex transactivator)
- MUC5AC (mucin 5AC, oligomeric mucus/gel-forming)
- RAD23B (RAD23 nucleotide excision repair protein B)
- DNAJC4 (DnaJ heat shock protein family (Hsp40) member C4)
- ZNF419 (zinc finger protein 419)
- STK16 (serine/threonine kinase 16)
- ITGB5 (integrin subunit beta 5)
- BICD1 (BICD cargo adaptor 1)
- MANEA (mannosidase endo-alpha)
- ZC3H7B (zinc finger CCCH-type containing 7B)
- BRCA2 (BRCA2 DNA repair associated)
- SIRT3 (sirtuin 3)
- SBF1 (SET binding factor 1)
- WIPI1 (WD repeat domain, phosphoinositide interacting 1)
- FZD5 (frizzled class receptor 5)
- MED18 (mediator complex subunit 18)
- IFIH1 (interferon induced with helicase C domain 1)
- ATP6V1C1 (ATPase H+ transporting V1 subunit C1)
- SNTA1 (syntrophin alpha 1)
- DEPDC1 (DEP domain containing 1)
- LSM12 (LSM12 homolog)
- LTBR (lymphotoxin beta receptor)
- MAGED2 (MAGE family member D2)
- OSBPL2 (oxysterol binding protein like 2)
- KIF24 (kinesin family member 24)
- ZNF518A (zinc finger protein 518A)
- CCL23 (C-C motif chemokine ligand 23)
- ICAM1 (intercellular adhesion molecule 1)
- IKBKB (inhibitor of nuclear factor kappa B kinase subunit beta)
- MISP (mitotic spindle positioning)
- TSC22D2 (TSC22 domain family member 2)
- ARTN (artemin)
- KIR2DL3 (killer cell immunoglobulin like receptor, two Ig domains and long cytoplasmic tail 3)
- APP (amyloid beta precursor protein)
- JAG2 (jagged canonical Notch ligand 2)
- TUBB3 (tubulin beta 3 class III)

Decreased expression (97):
- POLE (DNA polymerase epsilon, catalytic subunit)
- MBTD1 (mbt domain containing 1)
- ABHD3 (abhydrolase domain containing 3, phospholipase)
- SIRT6 (sirtuin 6)
- THUMPD2 (THUMP domain 2 tRNA and snRNA guanosine methyltransferase)
- ITPRID2 (ITPR interacting domain containing 2)
- ACSL4 (acyl-CoA synthetase long chain family member 4)
- UPB1 (beta-ureidopropionase 1)
- PRKAB2 (protein kinase AMP-activated non-catalytic subunit beta 2)
- CHST5 (carbohydrate sulfotransferase 5)
- CD82 (CD82 molecule)
- PLCD1 (phospholipase C delta 1)
- ZC3H3 (zinc finger CCCH-type containing 3)
- LXN (latexin)
- SUPT3H (SPT3 homolog, SAGA and STAGA complex component)
- DNAJC17 (DnaJ heat shock protein family (Hsp40) member C17)
- ZMAT5 (zinc finger matrin-type 5)
- CNP (2',3'-cyclic nucleotide 3' phosphodiesterase)
- SNX15 (sorting nexin 15)
- TXLNA (taxilin alpha)
- F3 (coagulation factor III, tissue factor)
- ESYT1 (extended synaptotagmin 1)
- LUC7L (LUC7 like)
- CCL20 (C-C motif chemokine ligand 20)
- SLC35E3 (solute carrier family 35 member E3)
- PARP16 (poly(ADP-ribose) polymerase family member 16)
- C3 (complement C3)
- C21orf91 (chromosome 21 open reading frame 91)
- MUL1 (mitochondrial E3 ubiquitin protein ligase 1)
- MTMR14 (myotubularin related protein 14)
- LHFPL2 (LHFPL tetraspan subfamily member 2)
- CTAGE9 (CTAGE family member 9)
- PFKFB3 (6-phosphofructo-2-kinase/fructose-2,6-biphosphatase 3)
- SPRY1 (sprouty RTK signaling antagonist 1)
- XPC (XPC complex subunit, DNA damage recognition and repair factor)
- TMEM53 (transmembrane protein 53)
- B3GNT1
- TOE1 (target of EGR1, exonuclease)
- ZNF282 (zinc finger protein 282)
- CBL (Cbl proto-oncogene)
- GPRC5C (G protein-coupled receptor class C group 5 member C)
- FANCF (FA complementation group F)
- DECR2 (2,4-dienoyl-CoA reductase 2)
- HDAC5 (histone deacetylase 5)
- QRICH1 (glutamine rich 1)
- TNFSF14 (TNF superfamily member 14)
- FHIP2B (FHF complex subunit HOOK interacting protein 2B)
- ECM1 (extracellular matrix protein 1)
- PLCB3 (phospholipase C beta 3)
- ADGRA3 (adhesion G protein-coupled receptor A3)
- GPATCH2 (G-patch domain containing 2)
- BAP1 (BRCA1 associated deubiquitinase 1)
- TRIM25 (tripartite motif containing 25)
- PKMYT1 (protein kinase, membrane associated tyrosine/threonine 1)
- PEX26 (peroxisomal biogenesis factor 26)
- PNRC1 (proline rich nuclear receptor coactivator 1)
- MON1B (MON1 vesicular trafficking associated B)
- RAB3IL1 (RAB3A interacting protein like 1)
- MAGEF1 (MAGE family member F1)
- CENPQ (centromere protein Q)
- NFKBIL1 (NFKB inhibitor like 1)
- RAB17 (RAB17, member RAS oncogene family)
- IFNA17 (interferon alpha 17)
- TM7SF3 (transmembrane 7 superfamily member 3)
- TMEM11 (transmembrane protein 11)
- ADGRE5 (adhesion G protein-coupled receptor E5)
- BICDL1 (BICD family like cargo adaptor 1)
- POLR1HASP (POLR1H antisense, pseudogene)
- MXRA8 (matrix remodeling associated 8)
- PIM2 (Pim-2 proto-oncogene, serine/threonine kinase)
- STAC (SH3 and cysteine rich domain)
- WNT10B (Wnt family member 10B)
- PGAP4 (post-GPI attachment to proteins GalNAc transferase 4)
- CD101 (CD101 molecule)
- ITGAX (integrin subunit alpha X)
- PRCC (proline rich mitotic checkpoint control factor)
- PIK3C2B (phosphatidylinositol-4-phosphate 3-kinase catalytic subunit type 2 beta)
- TRMT2B (tRNA methyltransferase 2B)
- CCS (copper chaperone for superoxide dismutase)
- TRAF6 (TNF receptor associated factor 6)
- CRIP1 (cysteine rich protein 1)
- DNAJA4 (DnaJ heat shock protein family (Hsp40) member A4)
- SYT13 (synaptotagmin 13)
- PPM1G (protein phosphatase, Mg2+/Mn2+ dependent 1G)
- HPS6 (HPS6 biogenesis of lysosomal organelles complex 2 subunit 3)
- VILL (villin like)
- ENTREP3 (endosomal transmembrane epsin interactor 3)
- LILRB4 (leukocyte immunoglobulin like receptor B4)
- FCHSD2 (FCH and double SH3 domains 2)
- ZNF510 (zinc finger protein 510)
- NUDT2 (nudix hydrolase 2)
- CETN1 (centrin 1)
- FPGS (folylpolyglutamate synthase)
- VPS37B (VPS37B subunit of ESCRT-I)
- CDCP1 (CUB domain containing protein 1)
- KIAA0894
- KDM7A (lysine demethylase 7A)
